Cloxacillin (sodium)_Hs 766T
Homo sapiens, Harmonizome dataset Tahoe Therapeutics Tahoe 100M Perturbation Atlas

Cloxacillin (sodium) perturbation in Hs 766T cell line (Tahoe Therapeutics)

Set type: drug perturbation
Association: gene-drug perturbation associations by differential expression of gene following drug perturbation
Measurement: gene expression by RNA-seq

Increased expression (100):
HIVEP2 FNDC3B MYOF APLP2 PTK2 SMAD3 MSN TRIO INTS6 NAV2 MBNL2 PICALM FNIP1 KCNMA1 ESYT2 NRIP1 TGM2 ITCH PCDH1 ZCCHC7 TSC22D1 CNOT1 MBNL1 AKAP13 DOCK5
COG6 MYH9 SFPQ FRMD6 CEMIP EEF1A1 PDLIM5 PRELID2 PCBP2 C1D CYB5R3 RERE RICTOR RAPGEF2 SMG1 DYRK1A LAMA5 TRA2A HMGA2 LRRC8C DNAJC3 RNF145 ZNF638 KDM4C CAPRIN2
DLG1 ZNF292 YAP1 ARRDC3 CTNNBL1 HELZ PLS3 OGT AGAP1 KDM2A ANKRD28 KIF16B HIVEP1 CDKN2A TFG MGAT5 ZZZ3 ZSWIM6 CRIM1 NUP58 NCOR2 PTBP3 SLCO4A1 ANO6 KTN1
ASH1L ANKRD11 JAG1 NUMA1 PCCA WDR26 LRRFIP2 ANXA1 DIAPH1 GRB10 SUCO FHIP1A SEMA3C AMOTL1 LPAR1 FAT1 KLF12 GPR176 POLA1 ABHD2 UBAC2 RBM39 RAB6A SVIL RNF217

Decreased expression (100):
TIMP3, TPT1, CD55, GAPDH, NDRG1, PGK1, FLNB, HLA-B, S100A10, TMSB4X, MT2A, ENO1, SULF1, PTMA, LDHA, B2M, TMSB10, IL1RAPL1, ST3GAL6, STC1, HLA-E, ZMYND8, ANXA2, RPS24, RPLP1,
AHNAK, ATP1B1, CAV1, IFITM1, IFITM3, PALM2AKAP2, ABI3BP, RPS21, RPL11, RPS8, LAMC2, CAVIN1, GNAS, LOC112694756, RPS13, RPL34, DUSP6, RPL37, CD9, CALB1, SULF2, HSPA5, KCNK1, RPL12, IFI16,
YWHAB, RPS19, RPLP0, RPLP2, EMP1, VDAC1, ARL6IP1, TM4SF1, RPL37A, RPL35A, S100A11, EPB41L1, RPS3, FTL, PODXL, S100A6, LMNA, PLAT, RPS6, EGR1, BZW1, SCD, RPL7A, ARPC5, EIF1,
IFIH1, IER3, ID1, IGF2, THBD, MECOM, ZNFX1, DPYD, PSMA7, PRRC2C, KLF6, RAI14, HM13, RPL8, RPS25, SEMA4B, ZC3HAV1, ARPC2, CSTB, TPM4, IFI6, RPS12, CAP1, RALY, RPL26
